Set: LJP005 BT20 3H-YM-201636-3.33
Species: Homo sapiens
Database: Enrichr library LINCS L1000 Chem Pert
Set type: genes differentially expressed after treatment with a drug or compound
Resource: https://clue.io/

Up-regulated or higher (9):
BCL6, BNIP3L, IL1R1, LOX, MTUS1, PLAT, PPP3CA, SERPINF1, WNT5A

Down-regulated or lower (10):
- LITAF (lipopolysaccharide induced TNF factor)
- HOXA10 (homeobox A10)
- SLC25A14 (solute carrier family 25 member 14)
- AZGP1 (alpha-2-glycoprotein 1, zinc-binding)
- SLC47A1 (solute carrier family 47 member 1)
- CCL18 (C-C motif chemokine ligand 18)
- LY75 (lymphocyte antigen 75)
- TRAPPC3 (trafficking protein particle complex subunit 3)
- TPM2 (tropomyosin 2)
- HBEGF (heparin binding EGF like growth factor)
